Organism: Homo sapiens
Source: Harmonizome dataset CMAP Signatures of Differentially Expressed Genes for Small Molecules
Set type: small molecule perturbation
Association: gene-small molecule associations by differential expression of gene following small molecule perturbation
Measurement: gene expression by microarray

Increased expression (99):
S100B ANXA10 CADM4 MST1L ZNF444 P2RY6 LOC440895 NGF SARDH SCN5A ZNF140 XIAP NTM KLK13 FCN1 DNAAF1 ZZEF1 PBXIP1 PSG6 MOGAT2 PTPRO PCDHB13 IGLJ3 MUC3B PATJ
KIF25 RIMS3 OR2B6 NFATC4 CALCR COLEC10 MPPE1 GPM6A CHD9 CA5B A4GALT LOC100294391 ZIC3 ST3GAL2 IGF1R MEGF6 PSG11 MCF2L OXCT2 L3MBTL1 ATP8A1 SHOX2 GK TNS1 TUBA4B
RUNX1 CDC14A CCL22 ZNF362 NTF3 GPER1 COPZ2 ANGPTL4 FNDC4 IRF4 ANGPTL2 RIBC2 MEF2D CLCN7 LBH FLT1 NAB2 ME1 RPL10L THRB MUC5AC HLA-DOA GP5 AIM2 KCNAB1
S100A12 ALDH1L1 ITPR2 SCNN1B PIK3IP1 WNT16 TRIO CSDC2 RAPGEF5 GSTA3 CSF1 SH3PXD2A BET1L ADAMTS5 VPS50 SARS2 PCBP3 TESC KLF13 RNF208 ZSCAN32 FZD1 TBCD SNCG

Decreased expression (99):
SLC9A5 CXCL3 GJC1 SAYSD1 GTPBP2 TAF12 RASSF1 IDI2-AS1 TESPA1 A1CF PLXNB3 ZNF10 KMT5A SEC14L2 GDE1 FAAP24 MTNAP1 METTL25B ADGRE2 ANKFY1 EIF5A2 KCNJ8 PGAP6 PRR15L RAB4B
CDH7 MOCS3 TPRA1 GBP2 COBL MED9 BTF3P12 CDON PRPH ADAM15 ZNF506 KCNS1 DHRS9 ZNF428 NBEAL2 TMEM230 MBNL3 ERN2 PLPPR4 SPAG4 CYP17A1 GPR176 BEX4 SNTG1 DNAJA4
MTMR12 GUCY1B1 ZNF134 SMO MPI TRPM2 DSCAM GREB1L FAABTP AURKC BPNT2 RNF2 HIVEP3 ZNF415 APH1B PALMD ZNF665 TMEM212 ZNF529 IL22 RNF31 MTA2 CDHR2 APOL6 ALPK3
C1orf56 MMP9 BTBD8 SPTBN2 CDK3 ZNF639 NIPAL2 NT5C PLAC1 CWF19L1 PGGT1B DLK2 RBM23 DEF6 GRPR KRT8P12 ALPP AGMAT ABL2 SLC68A1 ZNF205 PSAT1 GK3 SGPP1

Gene list: mephentermine-3685
